# K562 NILOTINIB 10UM 24H

Organism: Homo sapiens
Source: Enrichr library Sciplex Drug Perturbation Signatures 2025
Set type: genes differentially expressed after treatment with a drug or compound
Resource: https://jaspar.elixir.no/

Up-regulated or higher (498):
AAMDC, ABCA7, ABCA8, ABCB10, ABHD3, ABHD5, ABI2, ABO, ACADM, ACSM3, ACTG1, ACYP2, ADD1, ADD2, AEBP2, AGPAT3, AGPAT4, ALAS2, ALCAM, ALDH1A1, ALS2, ANO10, ANXA11, ANXA4, APOE,
ARB2A, ARHGAP35, ARHGAP5, ARID1A, ARID4B, ARL6IP6, ASAP1, ASH2L, ATAD2, ATF7IP2, ATM, ATP11B, ATP6V0E1, ATP7B, ATP9B, ATXN7L1, BABAM2, BAZ1A, BAZ2B, BCAS3, BICRAL, BLTP1, BLVRB, BMPR2, BPTF,
BRIP1, BSDC1, BSG, BTBD7, BTBD9, BTN3A3, C1GALT1, CA1, CA8, CADM2, CASP8AP2, CASTOR2, CCAR1, CCDC125, CCDC170, CCDC32, CCNC, CCNI, CD58, CD63, CDK17, CENPK, CENPU, CHCHD3, CHD9,
CHPT1, CIRSR, CLASP1, CLASP2, CLCN3, CLEC16A, CLTCL1, CMC1, CNOT10, COL18A1, COPA, COX15, CPED1, CPPED1, CPQ, CR1L, CRPPA, CTSB, CTSD, CUL3, CYBRD1, CYRIB, DAAM1, DCAF6, DDHD2,
DDX6, DENND4A, DENND4C, DENND5B, DHRS3, DHTKD1, DHX29, DMGDH, DMXL1, DNAH14, DNAJC6, DNM3, DOCK11, DOCK8, DPH6, DPP8, DST, DTL, DYNC1I2, EEIG2, EGFL8, EIF2AK1, ELF2, ELL2, ENDOD1,
ENSA, EPB41, EPC1, ERC1, ERC2, ERMAP, ERP29, ESPN, ESYT2, ETFA, EVI5, EXOC1, FAM114A1, FAM117A, FAM117B, FAM193B, FAR1, FAXDC2, FBXL17, FBXL20, FBXL5, FBXO42, FBXO9, FLOT2, FLVCR1,
FNIP2, FOXN2, FOXO3, FOXP1, GAB3, GALNT10, GALNT6, GATA3, GCC2, GDA, GDE1, GDNF, GEN1, GLG1, GNGT1, GOLGA4, GOLM2, GPATCH8, GPC6, GPCPD1, GRIPAP1, GSR, GYPB, GYPE, HBA1,
HBA2, HBE1, HBG1, HBG2, HBZ, HEATR5B, HECTD4, HERC1, HIC2, HIP1, HIPK1, HIPK2, HIRA, HLTF, HOOK3, HSD17B11, HSDL2, ICA1, IDH2, IFI6, IGF1R, IGSF1, IKBKB, IQGAP2, ITGAV,
ITGB3BP, JADE2, KANSL1, KAT2B, KAT6A, KCNT2, KDM2B, KDM6A, KEL, KIAA0232, KIAA1328, KIDINS220, KIF24, KLHL22, KLHL32, KMT2C, KMT2E, KPNA6, KRT18, KRT19, KRT8, LGR4, LLGL2, LMBR1, LNPK,
LOXL2, LPGAT1, LPP, LRBA, LRP10, LRP5, LRRC7, LSM14A, LTBP1, LYST, MACO1, MACROD2, MAD1L1, MAP2K2, MAP4K5, MAPK8IP3, MARK4, MAVS, MBD5, MDK, MED13, MFSD11, MFSD2B, MICU1, MICU2,
MIER1, MIMS2, MKLN1, MOB1B, MPHOSPH9, MPPE1, MRPL13, MTHFR, MYO16, MYO1E, MYO9A, N4BP2L2, NCOA1, NCOA2, NCOA3, NCOR1, NDUFV3, NEBL, NEK7, NONO, NPL, NPRL3, NSMCE2, NUCKS1, NUP43,
OAT, OGA, ORAI2, OSBPL10, PARP4, PBRM1, PCCA, PCGF6, PCYOX1, PDCD4, PDE3B, PDE4D, PDPK1, PDXK, PHACTR4, PHC3, PHKB, PIGU, PLA2G12A, PLCB1, PLD3, POU6F2, PPA2, PPFIA1, PPIG,
PPM1H, PPP1R21, PPP2R5C, PPP3CA, PPP6R3, PRKACB, PRKAR2B, PRKN, PRMT2, PRPSAP1, PRR12, PRR14L, PTDSS2, PTH2R, PTK2, PTPN4, PTPRF, PTPRJ, PUM2, PURA, PXDN, QPRT, QTMAN, RAB11FIP3, RAB1A,
RAB5A, RAB6A, RABGAP1L, RACK1, RAP1A, RAPGEF2, RBM12B, RBM39, RBM41, RCOR1, REDIC1, RELN, RERG, REXO5, RHBDD1, RHCE, RHD, RHOT1, RNF115, RNF138, RNF215, RORA, RPL15, RPL32, RPLP0,
RPLP1, RPS12, RPS15, RPS17, RPS21, RPS24, RPS29, RPS6KC1, RPS8, RREB1, RSF1, RSRP1, SAMD1, SAMD4B, SCAF11, SEC62, SELENBP1, SEMA3C, SEPTIN6, SERGEF, SERINC5, SH3BGRL, SHLD1, SLC12A9, SLC22A23,
SLC22A4, SLC25A21, SLC25A37, SLC29A1, SLC2A13, SLC30A10, SLC35F5, SLC39A6, SLC44A5, SLC4A1, SLC7A11, SMAD3, SMARCA2, SMIM44, SNAP29, SNAPC3, SNTB2, SNX14, SNX8, SOD2, SORD, SPAST, SPECC1, SPPL2A, SPPL3,
SPTA1, SPTB, SRGAP1, SRSF4, SSBP3, SSX2IP, ST3GAL2, ST8SIA6, STAG2, STAM, STAT5B, STIM1, STIM2, STX7, SUMF1, SUMO2, SWI5, TAF7, TANC2, TANGO2, TANK, TAOK1, TAX1BP1, TBC1D5, TBK1,
TCF7L2, TESC, TET2, TET3, TEX15, TFDP2, TFF1, TFR2, THOC1, TLCD4, TM2D1, TMEM117, TMEM131L, TMEM135, TMEM245, TMEM267, TMOD1, TMTC2, TNK2, TNRC6B, TPGS2, TRIM5, TRIM58, TRIM66, TRPM7,
TRPS1, TSPAN14, TSPAN5, TUBB6, TUSC3, TXK, UBAP1, UBE2B, UBE2H, UBN2, UBQLN1, UBR2, UBXN2A, UGCG, UPF2, USP24, USP32, USP40, VPS13D, VPS41, VPS8, VWDE, WAC, WDHD1, WDR7,
WIPF3, XKR3, XPO1, XRCC1, XRN1, XRN2, ZBTB20, ZC3HAV1, ZDHHC14, ZDHHC17, ZFHX3, ZNF100, ZNF273, ZNF367, ZNF397, ZNF429, ZNF44, ZNF518A, ZNF609, ZNF652, ZNF714, ZNF804B, ZZZ3

Down-regulated or lower (498):
RHOH, YDJC, HSPA5, MPZL1, SCG3, DIDO1, YARS1, MTFR1, SORT1, ARHGAP21, NUP93, ELOVL5, UBE2D2, CDK6, GAPDH, CNST, WSB1, FGF13, FNDC3B, ADGRE2, NF1, ACSL4, USP25, FNBP1, DHX15,
SF3A3, SLC6A8, SLC19A1, SCARB1, PRKDC, MBNL1, NGLY1, OGDH, CALR, SRMS, COMT, FBXW7, RAD51B, ARHGAP18, LDLR, ABL1, EP300, SLC1A5, LAPTM5, HSP90AA1, DHCR7, RUNX1, CELF2, PTP4A2, GATA2,
YWHAB, PGK1, PDIA6, EXOC6, HOMER1, RPL7L1, NDUFB9, VPS13C, KDM4B, SLC5A3, IMMP2L, STAT5A, AFG3L2, RAB11FIP1, DDOST, NUP98, PIK3CB, TTLL12, NUP214, TNPO3, NT5C3A, PHTF2, RARS2, LDHA, LIMS1,
TGFBR3, EGLN1, CEP83, KCNQ5, FAM135A, NSRP1, KPNB1, LARP4B, WDR45, PRRC2A, IARS2, IGF2BP3, KIF20B, AP2B1, CEP350, PPP5C, TGFB1, PROS1, VIM, UBE2R2, ALG8, NAP1L1, ERP44, KIF21A, H2BC15,
SSBP2, SET, FAM13A, SMYD3, TNPO2, BMP2K, HNRNPR, CTDSPL2, SMC4, HMMR, TASOR2, NSUN2, SLC2A3, CHD8, CFAP161, MAML2, RAN, RRP12, CARD11, GPATCH4, SEMA4B, EML4, UCK2, RNF217, PTPN1,
XPO6, GPHN, CHD1, KCTD11, MFSD12, DARS1, KIF14, P4HA1, PDE4A, SEPTIN11, RBM6, FHIT, DDX56, HSP90B1, EIF3H, COLGALT2, PTMA, LYN, CNOT4, NASP, DKC1, PTPN7, POT1, XPR1, MRPS27,
COASY, ACACA, ALDH1A2, RPL14, SAMSN1, ZBTB7A, MDN1, SLC29A2, SMARCC1, EPHB6, FBXL13, RCC1, NUDT5, SLC16A1, CDC25C, ATXN2, PCM1, CUL2, CD2AP, ARHGAP6, UNC13D, CALU, ZNF175, WDR4, PPIB,
SH2B3, KMT2A, RNF216, HEATR1, NLK, IPO7, CTSC, GABRG3, IMMT, ZNF292, SLC71A2, SCAF4, TRIM44, RPL11, HNRNPL, TSC22D2, APRT, HMBOX1, ZC3H18, SATB2, TBL1X, ANP32B, SORBS1, MRRF, CERS6,
CFH, KHDRBS1, FOXK2, YES1, VKORC1L1, BTBD1, DDX10, SMG6, ABL2, CANX, KAZN, YIF1B, CSMD1, UBR5, GATD1, SESN2, CBFA2T3, UBE2L3, PDCD6IP, ENO1, PSME4, DDX46, NCAPD2, UBE3A, METTL8,
LRRC61, HSPA9, TTC7B, FNDC3A, MAPK6, KARS1, ATG5, FLNC, TMEM116, TENM1, ATP6V0A2, ECE1, CASS4, MTDH, F2RL3, EIF3B, AK1, PDLIM5, H4C8, CEP85L, RPF2, HM13, SLC35D4, UBE2K, RBMX,
PRRC2B, BCL2L1, CAPRIN1, CMIP, MEF2C, HSP90AB1, SND1, ABCF1, MACF1, ADD3, TAF1, EIF4G1, PRKCA, CTSH, RASSF3, HMGA1, LYPLA1, DHX9, SLC25A15, AP3B1, PRKRIP1, CMSS1, ATG7, LYRM4, STEAP1B,
PRAME, CAMKMT, DCHS2, SRPK1, HNRNPC, LRP12, NFATC3, SLMAP, SGMS1, SPRED2, KIF2A, MYDGF, LIN28B, OLA1, LARS1, CCDC88A, LRPPRC, BLTP2, EZH2, SLC7A5, ACBD6, AIG1, THRB, SLC6A6, NUP160,
CHD7, TNIK, LEPROT, IGF2R, GSPT1, MKI67, TMEM273, NSD1, P2RX1, DNAJC11, PKM, CENPF, ZNF106, NOL4L, NMU, VCL, ANP32A, NR6A1, RAB7A, GOLPH3, FASTKD1, PPP1R9B, BIRC6, MAST2, PSMD14,
ITGA5, KIF15, XPO5, PDSS1, GON4L, ANTXR2, BRD2, ASPM, MACROD1, IARS1, PKP4, POM121C, CAPN2, RAP1B, TYW1, DNM1, PDIA3, MTG2, CKAP5, SERPINA2, EIF3J, UBA2, SEC31A, ATP5MC3, PKIB,
ARHGAP11A, HDAC7, TCERG1, DNAJC5, AGAP3, BACH2, IGF2BP1, ACTN4, GMDS, ADAM10, IQGAP1, TMSB10, MYB, ZKSCAN1, LARS2, PICALM, TIMP1, ARFGEF1, GBE1, ABCA3, OCIAD1, GNAQ, RERE, FLNA, TSEN2,
STRBP, MUSK, ADGRV1, ANKLE2, ANKS6, SERBP1, USP6NL, OSBPL9, RUVBL2, SRRM2, METTL15, TPST2, RABEPK, CPEB4, MAP4, AHI1, PPM1G, RPL7A, SMCHD1, MTOR, AGAP1, DENND5A, TPX2, PEAK1, ITPR1,
PUS7, MFGE8, FAM222B, JMJD1C, SCFD2, SMG1, TOR1AIP2, BRIX1, DDX50, TBPL1, AKAP11, KCNK5, FTL, CNKSR3, STON2, WDR43, MAP3K5, ROCK2, MCAM, KLHDC10, PUM3, EIF4G3, RANBP2, UBE3C, CSDE1,
FAF1, PPP2R2A, ADAMTS14, GAB2, ADAMTS3, LOC112694756, ST6GAL1, GFOD1, MARCHF3, RPLP2, PRPF40A, EIF3I, SPTBN1, HP1BP3, PLCL1, GMPR, HERC2, APLP2, MSN, AFG2A, TMPO, ENOSF1, GNPDA1, KNL1, PRPF38B,
ZCCHC7, SNRPD2, PRRC2C, LMNB1, SCN9A, ARL15, RPTOR, ILF3, SETD5, GART, MAP1B, LAPTM4B, PLOD3, TNFAIP8, HSPD1, UBE2G2, LRRC8B, PRKCB, H3C4, STIP1, H4C3, RALY, RANBP1, MRPS18B, CEP85,
RAPGEF1, TUBB, ZMYM4, PPARGC1B, GTF2IRD1, CCNY, FNBP4, CALN1, TTC28, DIAPH1, RCC1L, TRIM27, EGFL7, STXBP5, NFE2L2, ECPAS, CHD4, LSG1, CNOT1, AGPAT5, SELENOI, RPS5, GEMIN5
